Gene set: Tetracycline-1500 mg/kg in Water-Rat-Liver-5d
Species: Rattus norvegicus
Database: Enrichr library DrugMatrix
Set type: genes differentially expressed in rat or human cells and tissues after a compound
Resource: https://ntp.niehs.nih.gov/drugmatrix/

Up-regulated or higher (300):
A2m, Aadat, Abat, Abcc2, Acadm, Acly, Acox2, Acsl3, Acsl4, Acss2, Acta2, Adtrp, Ahcy, Akap4, Akr1c14, Alas1, Alb, Ang, Apoa1, Apoa2, Apoa5, Arl6ip5, Arl8b, As3mt, Asgr2,
Tat, Atp1b1, Atp5f1a, Atp5f1c, Atp5mc1, Atp5mc2, Avpr1a, Azgp1, Baat, Btf3, C10h5orf15, C17h6orf62-ps1, C1qbp, C1s, C3, C4bpa, C5h1orf50, C5l1, Cbr4, Cd302, Cdc42ep4, Cdc50a, Cdh17, Cdkn1a, Cdo1,
Cebpa, Cept1, Ces1c, Cfap20, Cfi, Chka, Chmp5, Chpt1, Churc1, Cisd1, Cldn3, Clk4, Cmbl, Commd6, Comt, Cope, Cops9, Cox7b, Cp, Cpb2, Cpt1a, Crot, Cstb, Ctbs, Cth,
Ctsh, Ctsl, Ctss, Cycs, Cyp1a2, Cyp2c11, Cyp2c6, Cyp2e1, Cyp3a18, Cyp3a23-3a1, Cyp7a1, Cyp8b1, Dapk1, Degs1, Depp1, Dhtkd1, Dnajc3, Uox, Dpyd, Dstn, Dus1l, Dusp11, Ebp, Ece1, Echdc2,
Echs1, Eif5, Emc3, Enc1, Fabp2, Fabp7, Fahd2a, Fasn, Fdft1, Fgb, Fgf9, Fmo1, Fmo3, Fmo5, Fth1, Furin, Fyttd1, G6pc1, Gamt, Gbe1, Gck, Gk, Glyatl2, Gnmt, Gnpnat1,
Gstm1, Gsta3, Gtf2h5, Hadhb, Hao2, Havcr1, Hebp1, Herpud1, Hmgb1, Hmgcr, Hnrnpk, Hp, Hrg, Hsd17b10, Hspb8, Iah1, Icam1, Idi1, Ifrd1, Il1rap, Il6r, Ilk, Insig2, Ivd, Ivns1abp, Katnbl1,
Klf15, Pnp, Lamp2, Lamtor2, Lipc, LOC120101643, LOC302085, LOC679725, Lrp11, Ltap1, Lurap1l, Lypla1, Map2k5, Mat1a, Mbl1, Mcee, Me1, Med21, Mfsd2a, Mgst1, Mpc1, Mrfap1, Mrps31, Mrps5, Msmo1,
Mst1, Mtss1, Ndfip1, Ndufa3, Ndufv2, Nipsnap3a, Nit2, Nob1, Npm1, Nptxr, Nsdhl, Nudt21, Nudt4, Nupr1, Orm1, Os9, P4hb, Pacc1, Pbld1, Pcca, Pecr, Perp, Pfkfb1, Pgrmc1, Phb2,
Pkdcc, Pklr, Plg, Pnpla2, Polg2, Polr2f, Ppcs, Prdx4, Psmb3, Psmb4, Psme1, Pxmp4, Rab29, Ran, Rapgef5, Retreg1, RGD1565157, RGD1565889, Rida, Rnf103, Rnf130, Rnf139, Rpl10, Rpl23, Rpl32,
Rpl39, Rps15, Rps17, Rps20, Rps5, Rps6, Rpsa, RT1-Da, Sar1b, Sc5d, Scp2, Sdcbp, Sds, Selenof, Selenop, Sephs2, Serpina10, Serpina11, Serpina3c, Serpina3m, Serpina3n, Serpind1, Slc10a1, Slc2a2, Slc37a4,
Slc38a2, Slc38a4, Slco1a1, Smim7, Smpdl3a, Snx5, Spag9, Sqor, Srd5a1, Stat3, Stradb, Suclg1, SULT1C1, Tgoln2, Timm10, Timm10b, Timm23, Timm8a1, Tm9sf2, Tmbim6, Tmed2, Tmem11, Tmem183a, Tmem205, Tmem208,
Tmem256, Tmt1a, Tprg1l, Trak2, Tsc22d3, Tsku, Tspan12, Txn1, Txndc12, Ube2b, Ugdh, UGT1A6, Ugt2b15, Upb1, Use1, Vkorc1, Vmp1, Vtn, Wdr13, Ybx1, Zc3h15-ps3, Zfp189, Zfp354a, Zfp638

Down-regulated or lower (300):
Abcb11, Abcc6, Acaa1b, Acaa2, Acadl, Acads, Acadvl, Acsl1, Adh1c, Adi1, Akr1a1, Akr7a3, Alad, Alas2, Aldh3a2, Amacr, Apoc1, Apoe, Araf, Arap1, Arg1, Arhgef19, Asgr1, Aspg, Atp5mc3,
Atp5pb, Bag3, Baz1b, Bsg, Bzw1, C13h1orf115, C1qa, C9, Ca3, Carhsp1, Cbs, Ccl6, Cd63, Cd74, Cdc42, Cdh1, Cdip1, Cdk1, Cela1, Chchd3, Cib1, Cideb, Cisd3, Clp1, Clu,
Col4a1, Creg1, Creld2, Crym, Csrp1, Ctdsp1, Cxcl12, Cxxc5, Cyb5a, Cyp2a2, Cyp2c22, Cyp4f6, Cyp51, Dab2ip, Dcxr, Ddc, Ddx1, Decr1, Dgat2, Dhrs1, Diaph1, Dnajc9, Dohh, Dram2, Dusp3,
Eef2, Eif2s3, Eif4g2, Ephx1, Ephx2, Erlin1, Esd, F10, Fabp1, Fads1, Fam98a, Farsb, Fbh1, Fbxo9, Fcgrt, Fetub, Fos, Foxa2, Ftcd, G0s2, Gadd45a, Gadd45gip1, Gars1, Gc, Gda,
Gjb1, Glod5, Gne, Gpat4, Grhpr, Grpel1, Gsta2, Gstp1, Gstt3, Gucy1b2, Haao, Hacd2, Hacl1, Hal, Hbs1l, Helz2, Hsd17b2, Hsd17b6, HSD3B, Hspa5, Hspa8, Hspe1, Id3, Ier2, Ikzf5,
Immt, Inmt, Itih3, Itpa, Jun, Kank1, Kdelr1, Khk, Kmt2b, Lamp1, Laptm4b, Larp4b, Ldha, Ldhal1, Lman1, LOC100125365, LOC120102456, LOC366772, LOC685548, Lrp1, Ltbp4, Luc7l2, Lypla2, Macrod1, Manf,
Marchf6, Mdh2, Med1, Mgat1, Mgat4b, Mogs, Mpnd, Mpp1, Mpst, Mrpl16, Mrps12, Mrps24, Mrps9, Msrb1, Mtarc2, Mterf4, Nap1l4, Ncln, Ndufa5, Ndufb11, Nedd8, Net1, Nfe2l2, Nfib, Ninj1,
Nipsnap1, Nit1, Nlgn2, Nme1, Nme2, Nme3, Notch2, Nqo1, Nr1h3, Nrep, Oaf, Oplah, Osgin1, Pah, Pck1, Pemt, Pgam1, Phlda3, Pigr, Plbd2, Plk2, Plpp3, Pmvk, Pon1, Popdc2,
Ppa1, Ppm1a, Prkd3, Proc, Prodh2, Prph, Psma4, Psmb7, Psmd2, Psmd3, Psmd4, Pyroxd2, R3hdm2, Rab38, Rad23b, Rarres2, Rbbp6, Rbp1, Retsat, RGD1309362, RGD1561181, RGD1564906, Rnf19a, Rpl6, Rps10,
Rps11, Rps19, Rps3a, Rps8, Sdf2l1, Sec11a, Sert1, Sf3b2, Sh2b1, Shfl, Shmt2, Slc22a18, Slc22a7, Slc25a30, Slc34a2, Slc39a4, Slc40a1, Slc6a13, Smco4, Snw1, Snx3, Sod1, Son, Sparc, Spp2,
Srrm2, Ssna1, Ssx2ip, St3gal6, Stac3, Stard10, Stat2, Stmn1, Stmp1, Stt3b, Stx5, Sult1e1, Sult2a1, Sumo3, Swi5, Tacr1, Tagln2, Taldo1, Tars1, Tcp1, Tgm2, Tmcc2, Tmed7, Tmem150a, Tp53i13,
Tpsb2, Tpt1, Trak1, Trappc1, Tsc22d1, Tsen34, Tst, Ttc13, Ttn, Tubb4b, Tubb5, Tyrobp, Ube2g2, Ubl4a, Ubqln1, Uqcrc2, Uqcrh, Urah, Urod, Vegfa, Wbp2, Xpo7, Xylb, Zfp36l1, Zfp598
